Perturbed factor: POLR3A (DataSet_01_139)
Species: Homo sapiens
Database: KnockTF
Method: differential expression after knockdown or knockout of a transcription factor or cofactor; direction is not given

Most changed genes, in the source's order (500):
LOC100129620, PKD1L1, LINC01530, MAJIN, C11orf65, CTCFL, AKR1D1, HTR2B, RAG2, FAM9A, ART3, C3orf62, C1orf87, HYAL6P, ARHGAP42, SUCNR1, LEMD1, OR2A4, TEX12, RYR1, OR5K1, FOXB1, ABCC2, COLEC11, FOLR1,
RSPH4A, HORMAD1, CDH12, DUSP21, RP1, MIR4313, TSLP, MCF2L2, FSIP2, HJV, GPR171, SFTA3, KRTAP4-4, DTHD1, TXK, C14orf39, MRPL45P2, DDX4, COL15A1, LMX1A, MAEL, CHSY3, CCDC190, TRMT2A, MSH4,
TERB2, EGR2, CMTM2, IQUB, GPC5, SLC26A4, OR2B2, CYP4F3, MLC1, ADCY8, PKHD1L1, SPATA1, GASK1A, SPRR1B, NECAB1, PRSS55, CCR9, ENOX1, ABCC6P1, PPP4R3C, TAFA2, PCSK1, BEAN1, SI, BBOX1,
DEFA4, CALCB, KRT72, BMX, SLC38A3, CCR10, TRIM40, KCNH1, TDRD9, GAS8-AS1, TREML1, NPTX2, CPA3, HMCN1, CABCOCO1, LYZL1, BHLHE23, GRAMD2A, PRG4, MYADML2, CNTN4, PCK1, LIPG, LHX8, UTS2R,
NKX6-2, IGSF6, PSCA, TCL1A, WIF1, VN1R5, TM6SF1, ARHGEF4, KRTAP4-11, RASGEF1B, NGFR, BASP1-AS1, TTLL13, MUC17, SERPINA6, ZFPM2, BTBD16, MIR17HG, CLEC2L, GIMAP6, SLCO1B1, ABCA13, EVI2A, C10orf55, MC3R,
LRRC19, FLJ12825, XIRP1, MYOM2, TNNI3, VIP, DYDC1, CIMAP2, RERGL, LBH, CYP27C1, KRT75, SLA2, TOE1, CXCR1, SORCS3, NAA11, SCN4B, KRTAP4-12, LOC100130700, ARMH4, LTF, GKN2, KRT5, NRIP2,
CKM, LRRC36, VWC2, GAPT, SLC5A2, NPY, FOXL2, CIMIP1, CD247, CRIP3, SERPINB4, TSTD2, ARL9, TEDDM1, CARNS1, ZNF732, ATXN8OS, PHOSPHO1, NUDT9P1, OLFM4, ASPDH, CNTN3, PCOLCE, SLC16A2, CAVIN3,
OR5P3, H3C11, EBF2, MYBPC2, DKFZp434J0226, LCN1, FCGR1A, IQCF3, ANKRD1, GABRR3, ASB15, RYR3, CPO, SLC26A3, RXFP2, DEFB121, GPR174, RAET1E, FLI1, DGCR5, CST9L, FCAMR, KERA, SLC6A4, EPS8L3,
DKFZp451B082, DCD, PHOX2B, PSG11, S100A12, ITGAD, PDE6H, CLEC5A, LECT2, PPBP, CASQ1, PRSS21, TM4SF5, GOLGA6L6, GPR31, SAXO2, NOP53, KIAA0087, PDYN, GBX2, ZNF417, DLEU2L, FCGR2A, CRYAA, DSG4,
CYB5R2, FZD10, SLC22A1, SLC32A1, NT5M, FAM3B, ADRA1B, CHRNB4, IL6, CCDC141, SERPINB3, GARIN5B, HS3ST3A1, IGSF21, OLIG3, TRAF1, KIR3DL1, ADGRA1, STAB2, ZNF804A, C2CD2, OIT3, AOC3, ZNF366, THBS2,
INMT, C9, SOX30, GPR3, TULP2, SELE, MATN1, QTRT1, BEST4, UBL4B, SULT4A1, DMRT3, PRDM8, SPATA31G1, CNGA1, ST6GALNAC2, ZNF513, CREB5, CAPZA3, TIMP4, KANK3, PPP1R1B, ADGRG7, DISP1, P3H3,
PGLYRP3, L3MBTL3, TNFRSF11B, MGAM, EMILIN1, C1QTNF2, CNGA3, RAPGEF3, LOC400654, PROX2, TRH, ATP1B2, TSPYL6, TAC1, MTTP, DNAI7, RIPPLY1, SULT1C4, LIPJ, TRPM4, SPATA46, KIF2B, ATP12A, L1TD1, KAAG1,
ADRA2B, ZNF497, ACMSD, DPY19L2P3, GP6, DHX58, TAFA4, KRTAP4-7, SPAG17, CFAP90, PLTP, FRMPD4, KRT27, JAKMIP1, IL17F, NLRP14, VGLL3, SPATA4, LEP, SGIP1, VSTM2A, HSD3B2, A4GNT, SLC17A2, LINC01599,
AURKC, MEOX2, AVP, MS4A2, PHYHD1, WNT10A, TEKT2, CDRT15L2, RIMS1, NRN1, FMO1, LRRN4, UMODL1-AS1, TSPAN7, MYO18B, KRTAP3-2, LOC148696, ZNF850, PLP1, CD248, KRT20, GPRC5D, AMPD1, TGM1, ADAMTS15,
GLIS1, GPR55, COLQ, SRMS, TAS2R40, IL3, MBL2, SPATS1, KRTAP1-5, CLEC10A, CXCR3, CXCL9, GSDMD, TEK, IGFL1, GJB1, DBIL5P, FIGN, LANCL3, BFSP2, CYS1, CCDC69, LOC145845, DEFB132, MYH2,
GSPT2, OBP2B, ZBP1, SLC19A4P, RAPSN, GLRA2, MYOZ1, LOC100240734, LOC400958, KRT16, KCNJ1, CRYBA1, GRAP2, HSD17B2, PLPP4, SYT8, DCLK3, SLC45A2, PTHLH, PRNT, MYH3, KCNAB3, SPATA22, LHFPL5, TSHR,
SOHLH1, SMCO1, RBP5, C10orf71, DGKG, LHFPL1, CD34, COMP, GHRL, BST1, LOC285419, CD72, S100A7, TLL1, TMEM156, CLDN8, CDH13, LUZP2, RAB9B, MORN3, OR10H1, RNF217-AS1, HS3ST2, CT62, CD226,
FAM99B, XIRP2, LDHD, DDIT4L, EPYC, SLC7A7, IL9, CD33, SPTLC3, TM4SF18, CNTN6, LOC283038, CIMIP2B, BCAR4, HESX1, SPIB, KCNJ2, CCDC60, BHLHE22, GYPC, TMEM151B, CIMIP2A, LINC01587, RBMXL2, CXCL14,
LRRC18, APBB1IP, ADGRG5, TUBA8, IP6K3, KLHL34, PNLDC1, FOSB, TG, SNORA65, XKR4, SCEL, CDH5, KIF17, LOC1720, DISP2, DPYS, RGS13, CTNNA3, INTS4P1, RMST, ADRA1D, KRT14, NFE2, RYR2,
ZSCAN12P1, SLCO6A1, HPR, HYDIN, P2RY13, HPSE2, SNORA17B, LOC100294362, CCN2, ARMC2, SCN4A, TULP1, NEURL2, NPBWR1, CLNK, FAT4, IL20RA, GLI1, EPB42, EGLN2, SCG3, GPBAR1, USF1, IFNK, MIR622
